Organism: Homo sapiens
Source: Harmonizome dataset CMAP Signatures of Differentially Expressed Genes for Small Molecules
Set type: small molecule perturbation
Association: gene-small molecule associations by differential expression of gene following small molecule perturbation
Measurement: gene expression by microarray

Increased expression (100):
- CAPN6 (calpain 6)
- LOC729164
- NOS1 (nitric oxide synthase 1)
- H2AC16 (H2A clustered histone 16)
- VPS37A (VPS37A subunit of ESCRT-I)
- GP1BA (glycoprotein Ib platelet subunit alpha)
- GPC3 (glypican 3)
- RUNX1 (RUNX family transcription factor 1)
- AQP3 (aquaporin 3 (Gill blood group))
- OSGIN2 (oxidative stress induced growth inhibitor family member 2)
- IL1RN (interleukin 1 receptor antagonist)
- CLIC5 (CLIC family member 5)
- BCL6 (BCL6 transcription repressor)
- PKLR (pyruvate kinase L/R)
- KLF3 (KLF transcription factor 3)
- COL11A2 (collagen type XI alpha 2 chain)
- CHI3L2 (chitinase 3 like 2)
- HFE (homeostatic iron regulator)
- FGFR1 (fibroblast growth factor receptor 1)
- DIAPH2-AS1 (DIAPH2 antisense RNA 1)
- ESR1 (estrogen receptor 1)
- CXCL5 (C-X-C motif chemokine ligand 5)
- IRF4 (interferon regulatory factor 4)
- CREB3L1 (cAMP responsive element binding protein 3 like 1)
- TCF3 (transcription factor 3)
- LHX3 (LIM homeobox 3)
- COL8A1 (collagen type VIII alpha 1 chain)
- IHH (Indian hedgehog signaling molecule)
- C1orf54 (chromosome 1 open reading frame 54)
- ERG28 (ergosterol biosynthesis 28 homolog)
- DOT1L (DOT1 like histone lysine methyltransferase)
- AGPAT4 (1-acylglycerol-3-phosphate O-acyltransferase 4)
- ZNF528 (zinc finger protein 528)
- PTPRH (protein tyrosine phosphatase receptor type H)
- CD209 (CD209 molecule)
- PDPR (pyruvate dehydrogenase phosphatase regulatory subunit)
- ENO3 (enolase 3)
- ZNF821 (zinc finger protein 821)
- SAMD4A (sterile alpha motif domain containing 4A)
- DTNA (dystrobrevin alpha)
- ICOSLG (inducible T cell costimulator ligand)
- LY9 (lymphocyte antigen 9)
- SNTB1 (syntrophin beta 1)
- PDE8B (phosphodiesterase 8B)
- LOX (lysyl oxidase)
- GLE1 (GLE1 RNA export mediator)
- IGH (immunoglobulin heavy locus)
- PTGER3 (prostaglandin E receptor 3)
- STS (steroid sulfatase)
- CCT6B (chaperonin containing TCP1 subunit 6B)
- GNAQ (G protein subunit alpha q)
- SLC1A4 (solute carrier family 1 member 4)
- MST1 (macrophage stimulating 1)
- MTCP1 (mature T cell proliferation 1)
- ZER1 (zyg-11 related cell cycle regulator)
- RARRES2 (retinoic acid receptor responder 2)
- NRCAM (neuronal cell adhesion molecule)
- KCTD13 (potassium channel tetramerization domain containing 13)
- TELO2 (telomere maintenance 2)
- ADRA2B (adrenoceptor alpha 2B)
- ZSCAN2 (zinc finger and SCAN domain containing 2)
- DBF4B (DBF4B-CDC7 kinase regulatory subunit)
- SORBS1 (sorbin and SH3 domain containing 1)
- NAB2 (NGFI-A binding protein 2)
- PSMB1 (proteasome 20S subunit beta 1)
- CIB2 (calcium and integrin binding family member 2)
- YIPF4 (Yip1 domain family member 4)
- DRC3 (dynein regulatory complex subunit 3)
- INPP4A (inositol polyphosphate-4-phosphatase type I A)
- RAB11FIP3 (RAB11 family interacting protein 3)
- PODNL1 (podocan like 1)
- PVR (PVR cell adhesion molecule)
- RFXAP (regulatory factor X associated protein)
- DICER1 (dicer 1, ribonuclease III)
- RB1 (RB transcriptional corepressor 1)
- DDX51 (DEAD-box helicase 51)
- CD33 (CD33 molecule)
- PTGDS (prostaglandin D2 synthase)
- PATZ1 (POZ/BTB and AT hook containing zinc finger 1)
- OAS1 (2'-5'-oligoadenylate synthetase 1)
- FCAR (Fc alpha receptor)
- RTCA (RNA 3'-terminal phosphate cyclase)
- MVD (mevalonate diphosphate decarboxylase)
- ARHGAP26 (Rho GTPase activating protein 26)
- VIPR2 (vasoactive intestinal peptide receptor 2)
- CEND1 (cell cycle exit and neuronal differentiation 1)
- SERGEF (secretion regulating guanine nucleotide exchange factor)
- IGF1R (insulin like growth factor 1 receptor)
- CCL2 (C-C motif chemokine ligand 2)
- KLHL22 (kelch like family member 22)
- SAA4 (serum amyloid A4, constitutive)
- PDLIM3 (PDZ and LIM domain 3)
- CSHL1 (chorionic somatomammotropin hormone like 1)
- AAK1 (AP2 associated kinase 1)
- MMRN2 (multimerin 2)
- LAT2 (linker for activation of T cells family member 2)
- STRN (striatin)
- ATP11A (ATPase phospholipid transporting 11A)
- SPTAN1 (spectrin alpha, non-erythrocytic 1)
- MRPL41 (mitochondrial ribosomal protein L41)

Decreased expression (100):
- ALDH2 (aldehyde dehydrogenase 2 family member)
- CNKSR1 (connector enhancer of kinase suppressor of Ras 1)
- UBXN6 (UBX domain protein 6)
- HOXC10 (homeobox C10)
- SIRAL2 (SIR2 antiphage like 2)
- ZNF180 (zinc finger protein 180)
- LOC390998
- MTA2 (metastasis associated 1 family member 2)
- APOLD1 (apolipoprotein L domain containing 1)
- CCDC25 (coiled-coil domain containing 25)
- MAPK12 (mitogen-activated protein kinase 12)
- SCIN (scinderin)
- FBXO2 (F-box protein 2)
- HIRA (histone cell cycle regulator)
- HLA-DMA (major histocompatibility complex, class II, DM alpha)
- METTL16 (methyltransferase 16, RNA N6-adenosine)
- ZNF280D (zinc finger protein 280D)
- FSD1 (fibronectin type III and SPRY domain containing 1)
- ITGB2 (integrin subunit beta 2)
- NPM3 (nucleophosmin/nucleoplasmin 3)
- ZFP30 (ZFP30 zinc finger protein)
- INPPL1 (inositol polyphosphate phosphatase like 1)
- CCNA1 (cyclin A1)
- OPA3 (outer mitochondrial membrane lipid metabolism regulator OPA3)
- ZNF324 (zinc finger protein 324)
- ALDH3B1 (aldehyde dehydrogenase 3 family member B1)
- TXK (TXK tyrosine kinase)
- DYNC1I1 (dynein cytoplasmic 1 intermediate chain 1)
- MTHFSD (methenyltetrahydrofolate synthetase domain containing)
- EVPL (envoplakin)
- TNKS2 (tankyrase 2)
- HOXA4 (homeobox A4)
- ZNF225 (zinc finger protein 225)
- AXIN1 (axin 1)
- XAB2 (XPA binding protein 2)
- H1-6 (H1.6 linker histone, cluster member)
- USP6 (ubiquitin specific peptidase 6)
- CBL (Cbl proto-oncogene)
- TRIM5 (tripartite motif containing 5)
- KLF13 (KLF transcription factor 13)
- SEC61A2 (SEC61 translocon subunit alpha 2)
- CHRNB1 (cholinergic receptor nicotinic beta 1 subunit)
- ZNF668 (zinc finger protein 668)
- VWA1 (von Willebrand factor A domain containing 1)
- ECM1 (extracellular matrix protein 1)
- SLN (sarcolipin)
- MUM1
- PTK6 (protein tyrosine kinase 6)
- ZNF76 (zinc finger protein 76)
- RPL23AP32 (ribosomal protein L23a pseudogene 32)
- LRRK1 (leucine rich repeat kinase 1)
- ATAD5 (ATPase family AAA domain containing 5)
- CADPS2 (calcium dependent secretion activator 2)
- TRAPPC13 (trafficking protein particle complex subunit 13)
- SMAD7 (SMAD family member 7)
- IFT54 (intraflagellar transport 54)
- TM7SF2 (transmembrane 7 superfamily member 2)
- PGCKA1 (PDCD10 and GCKIII kinases associated 1)
- ADGRB2 (adhesion G protein-coupled receptor B2)
- HOXA1 (homeobox A1)
- SLC17A5 (solute carrier family 17 member 5)
- HIVEP3 (HIVEP zinc finger 3)
- LRFN3 (leucine rich repeat and fibronectin type III domain containing 3)
- EHF (ETS homologous factor)
- NTF3 (neurotrophin 3)
- ST6GALNAC2 (ST6 N-acetylgalactosaminide alpha-2,6-sialyltransferase 2)
- CRYBB2P1 (crystallin beta B2 pseudogene 1)
- TNFSF13 (TNF superfamily member 13)
- KLHL36 (kelch like family member 36)
- RBMS3 (RNA binding motif single stranded interacting protein 3)
- CENPO (centromere protein O)
- AKR1C2 (aldo-keto reductase family 1 member C2)
- BFSP1 (beaded filament structural protein 1)
- BEX1 (brain expressed X-linked 1)
- POLL (DNA polymerase lambda)
- USP6NL (USP6 N-terminal like)
- OR7E47P (olfactory receptor family 7 subfamily E member 47 pseudogene)
- CNNM1 (cyclin and CBS domain divalent metal cation transport mediator 1)
- WWC2 (WW and C2 domain containing 2)
- STEEP1 (STING1 ER exit protein 1)
- CNNM4 (cyclin and CBS domain divalent metal cation transport mediator 4)
- SEMA4D (semaphorin 4D)
- C1orf159 (chromosome 1 open reading frame 159)
- SDC3 (syndecan 3)
- ZNF254 (zinc finger protein 254)
- OSR2 (odd-skipped related transciption factor 2)
- EYA4 (EYA transcriptional coactivator and phosphatase 4)
- ABTB2 (ankyrin repeat and BTB domain containing 2)
- CABYR (calcium binding tyrosine phosphorylation regulated)
- IL22 (interleukin 22)
- ELAVL2 (ELAV like RNA binding protein 2)
- IRF2BP1 (interferon regulatory factor 2 binding protein 1)
- BCAS3 (BCAS3 microtubule associated cell migration factor)
- BSPRY (B-box and SPRY domain containing)
- TBC1D19 (TBC1 domain family member 19)
- MAGEF1 (MAGE family member F1)
- MYH15 (myosin heavy chain 15)
- YPEL1 (yippee like 1)
- CARD8 (caspase recruitment domain family member 8)
- FAM186A (family with sequence similarity 186 member A)

Gene set: bupivacaine-5112
